LJP006 SKBR3 24H-PHA-793887-0.12
Homo sapiens, Enrichr library LINCS L1000 Chem Pert

Set type: genes differentially expressed after treatment with a drug or compound
Resource: https://clue.io/

Up-regulated or higher (45):
- H2BC12 (H2B clustered histone 12)
- TFF1 (trefoil factor 1)
- TAX1BP3 (Tax1 binding protein 3)
- F13A1 (coagulation factor XIII A chain)
- AKR1B1 (aldo-keto reductase family 1 member B)
- CES2 (carboxylesterase 2)
- H2BC12L (H2B clustered histone 12 like)
- PHLDA2 (pleckstrin homology like domain family A member 2)
- PLEKHA5 (pleckstrin homology domain containing A5)
- CCL5 (C-C motif chemokine ligand 5)
- STK39 (serine/threonine kinase 39)
- SEPHS2 (selenophosphate synthetase 2)
- PTGS1 (prostaglandin-endoperoxide synthase 1)
- NLRP2 (NLR family pyrin domain containing 2)
- CD44 (CD44 molecule (IN blood group))
- GOLM1 (golgi membrane protein 1)
- H1-2 (H1.2 linker histone, cluster member)
- SERPING1 (serpin family G member 1)
- TMEM176A (transmembrane protein 176A)
- CXCR4 (C-X-C motif chemokine receptor 4)
- SDC4 (syndecan 4)
- TMEM176B (transmembrane protein 176B)
- AOC1 (amine oxidase copper containing 1)
- NR2F1 (nuclear receptor subfamily 2 group F member 1)
- CBX6 (chromobox 6)
- TST (thiosulfate sulfurtransferase)
- TGM2 (transglutaminase 2)
- TSC22D1 (TSC22 domain family member 1)
- BCL2L1 (BCL2 like 1)
- RXYLT1 (ribitol xylosyltransferase 1)
- HLA-DPA1 (major histocompatibility complex, class II, DP alpha 1)
- SERPINE2 (serpin family E member 2)
- HCLS1 (hematopoietic cell-specific Lyn substrate 1)
- CLDN3 (claudin 3)
- DACH1 (dachshund family transcription factor 1)
- GAA (alpha glucosidase)
- CERK (ceramide kinase)
- ALDOB (aldolase, fructose-bisphosphate B)
- PTGER4 (prostaglandin E receptor 4)
- ABCC3 (ATP binding cassette subfamily C member 3)
- MECOM (MDS1 and EVI1 complex locus)
- PAPSS2 (3'-phosphoadenosine 5'-phosphosulfate synthase 2)
- COL6A3 (collagen type VI alpha 3 chain)
- FUCA1 (alpha-L-fucosidase 1)
- HLA-DQA1 (major histocompatibility complex, class II, DQ alpha 1)

Down-regulated or lower (72):
- ACKR3 (atypical chemokine receptor 3)
- ALCAM (activated leukocyte cell adhesion molecule)
- ANO1 (anoctamin 1)
- APOBEC3B (apolipoprotein B mRNA editing enzyme catalytic subunit 3B)
- ATF1 (activating transcription factor 1)
- AURKA (aurora kinase A)
- BANF1 (barrier to autointegration nuclear assembly factor 1)
- BTG1 (BTG anti-proliferation factor 1)
- CCL2 (C-C motif chemokine ligand 2)
- CCNA2 (cyclin A2)
- CCNB2 (cyclin B2)
- CDC45 (cell division cycle 45)
- CDK1 (cyclin dependent kinase 1)
- CENPA (centromere protein A)
- CENPF (centromere protein F)
- CKS1B (CDC28 protein kinase regulatory subunit 1B)
- DBI (diazepam binding inhibitor, acyl-CoA binding protein)
- DDX3Y (DEAD-box helicase 3 Y-linked)
- DLGAP5 (DLG associated protein 5)
- EGFR (epidermal growth factor receptor)
- EIF5 (eukaryotic translation initiation factor 5)
- ENO1 (enolase 1)
- GINS2 (GINS complex subunit 2)
- GJA1 (gap junction protein alpha 1)
- GLUL (glutamate-ammonia ligase)
- H2AZ2 (H2A.Z variant histone 2)
- H4C3 (H4 clustered histone 3)
- HMGB2 (high mobility group box 2)
- HMGB3 (high mobility group box 3)
- HMMR (hyaluronan mediated motility receptor)
- HNRNPDL (heterogeneous nuclear ribonucleoprotein D like)
- HNRNPH3 (heterogeneous nuclear ribonucleoprotein H3)
- HSP90AA1 (heat shock protein 90 alpha family class A member 1)
- HSPD1 (heat shock protein family D (Hsp60) member 1)
- IMPDH2 (inosine monophosphate dehydrogenase 2)
- KIF20A (kinesin family member 20A)
- KIF4A (kinesin family member 4A)
- KLF6 (KLF transcription factor 6)
- KRT14 (keratin 14)
- KRT15 (keratin 15)
- KRT17 (keratin 17)
- KRT5 (keratin 5)
- MCM7 (minichromosome maintenance complex component 7)
- MELK (maternal embryonic leucine zipper kinase)
- MKI67 (marker of proliferation Ki-67)
- NDC80 (NDC80 kinetochore complex component)
- NPY (neuropeptide Y)
- NUSAP1 (nucleolar and spindle associated protein 1)
- PAN2 (poly(A) specific ribonuclease subunit PAN2)
- PCLAF (PCNA clamp associated factor)
- PDE4B (phosphodiesterase 4B)
- PGRMC1 (progesterone receptor membrane component 1)
- PHGDH (phosphoglycerate dehydrogenase)
- PLK1 (polo like kinase 1)
- RAPGEF5 (Rap guanine nucleotide exchange factor 5)
- RCAN1 (regulator of calcineurin 1)
- RGCC (regulator of cell cycle)
- RPA3 (replication protein A3)
- RRM2 (ribonucleotide reductase regulatory subunit M2)
- SDC2 (syndecan 2)
- SEC61G (SEC61 translocon subunit gamma)
- SELE (selectin E)
- SLC7A5 (solute carrier family 7 member 5)
- SMC4 (structural maintenance of chromosomes 4)
- SRSF3 (serine and arginine rich splicing factor 3)
- STMN1 (stathmin 1)
- TBL1XR1 (TBL1X/Y related 1)
- TKT (transketolase)
- TMEM47 (transmembrane protein 47)
- TOP2A (DNA topoisomerase II alpha)
- TTK (TTK protein kinase)
- TUBB (tubulin beta class I)
